Organism: Homo sapiens
Source: Enrichr library LINCS L1000 Chem Pert
Set type: genes differentially expressed after treatment with a drug or compound
Resource: https://clue.io/

Up-regulated or higher (57):
QKI, MPP3, DMWD, ARIH1, NPEPL1, HNRNPR, PRDM16, KRT31, PXN, EBP, KBTBD11, CYP51A1, CMAS, NCAPD2, MIR9-1HG, ADGRG1, ARFGEF1, C1orf35, DEFB1, PKLR, CD36, ABI2, ELK4, HMOX1, KRIT1,
SYNE2, ADARB1, RPA1, BMP10, EIF3M, WASHC3, GJB3, ETHE1, CLDN15, ECPAS, AKAP13, ARAP2, MLEC, CASKIN2, PRDM10, REEP4, EPOR, CD4, ADCY3, ANK2, KIAA0319L, APBA1, TAOK2, KIF20A, DSP,
NR3C1, IMPDH1, PPFIBP2, PPIA, ARHGAP35, COL19A1, ZNF83

Down-regulated or lower (41):
ABHD2, ADGRB1, APEH, ARHGAP25, ASB4, ATG12, BAHD1, BSPRY, BZW1, CA4, CACNB1, CARMIL1, CCL18, CDC40, CGREF1, COL11A2, DENR, DNPH1, DPF2, DPY19L2P2, DSG2, EIF6, ELOVL1, FAM149B1, HADHA,
HDAC6, HLA-DRA, HLF, HNRNPH2, HUS1, KNOP1, LDAH, LPGAT1, NAXD, OR10J1, PLEKHH3, SEC61A2, SH3BP5, SNTB2, URI1, YRDC

Set: CPC006 HEPG2 6H-bms-536924-11.1
